# BRD-K68305833

Organism: Homo sapiens
Source: Harmonizome dataset LINCS L1000 CMAP Chemical Perturbation Consensus Signatures
Set type: small molecule perturbation
Association: gene-small molecule associations by differential expression of gene following small molecule perturbation
Measurement: gene expression by L1000 assay

Increased expression (234):
NAPG, NDUFV2, SNX2, HLA-DMB, ATP6V1H, GLO1, DLX5, COPS8, FAU, RER1, TCAF1, SLC35A1, NSD3, MAD2L1BP, ELK1, PDE6D, NAA11, PSMD1, ATP6V1A, NDUFA10, PAPSS1, MS4A4A, TPD52L1, ADK, IFI30,
TSG101, PDE4DIP, TAF12, RPS19, CAB39, COPB1, FUCA1, UBE2V1, POLB, GIGYF2, TMBIM1, GPNMB, ESD, KRCC1, SLC25A20, CYP2E1, CMKLR1, PASK, MARCHF5, TWSG1, LMBRD1, PPIH, SMC4, ZMYM6, MARCO,
NFYA, PSMA1, RNF114, RPL7A, KDELR2, SAMD9, RNF146, PSMB1, MS4A6A, POLR2B, ATP6V1B2, POLR2G, ZDHHC13, UBA6, IRF8, GSTM3, TALDO1, PSMD6, ZFYVE21, EZH2, UXT, RANBP9, GTF3C3, COX17, CUL4B,
RCN2, HPS5, UBL3, PAX9, RAB11FIP1, ULBP1, RAMP1, DCTN3, PRUNE1, GLUL, H2BC21, CD1A, STX12, PEX13, DPM1, POLR1F, PPP1R7, KHDC4, CBR1, MPC2, GMCL1, RETSAT, PSMA7, CALU, ODC1,
PPA1, RPS21, TSPAN3, ITGB3, RRAGA, CYBRD1, MTFR1, SEC13, SELENOP, SF3B1, LDHA, SNHG32, FOLR2, RAD9A, CLDND1, LRRC42, TMEM59, UFSP2, HDAC1, TXNIP, MFN1, PSMA6, GABPB1, SPP1, DIDO1,
BAG4, HSD17B12, ZNF365, NMD3, OR7E24, APOH, LMO7, TRAK2, PSMD13, OSTF1, ULBP2, H1-2, CAPZA2, PTPRC, PRCP, OSBPL9, GTF2H5, SLN, TGDS, PDCD6, CGREF1, SEPTIN2, PADI1, MAB21L2, RPS15A,
RPL24, F13A1, STX7, MYCBP, SRP54, TMEM14B, ADAM28, NEU1, SLC9D1, VCPIP1, PRKRA, RNF141, PEX1, FCGR2B, MSX1, SCP2, SMARCA5, MPP1, SAC3D1, LUC7L2, ZFP36L2, MUC13, ASCC1, TRPM4, TRIP12,
HINFP, MLX, GPX3, DLAT, LRBA, INPP5A, RGS10, MYL12A, RPL31, HTATIP2, CCNH, ECI2, LTA4H, TMEM242, MICA, ATP6V1F, SLC6A16, PPP2R5A, PRKCB, SPCS1, ITGA10, MPC1, RTCA, ZBTB14, PSAP,
CD52, PEX11B, HAMP, NDUFS3, SEPTIN11, TM2D1, TM7SF2, EED, RAE1, HSP90B2P, ABT1, ENPP1, LARP7, RPL15, LRRC1, HLA-DMA, MPL, LCMT1, RPL19, CDC40, SNIP1, SS18L2, DDX50, ITM2C, NDUFS1,
SCFD1, ARPC1A, HGD, PALLD, PSMA2, RAG1, MTO1, HPSE, PITRM1

Decreased expression (240):
OPRPN, AGL, KIF16B, NRIP2, APBA3, PDGFD, CTBP1, ZMYM2, FGF4, ESRRG, KRAS, YARS2, RGS12, KIAA0319L, POLR1B, PCGF3, PIWIL2, CCIN, TFEB, SLC75A1, ESRRB, TP63, KXD1, WBP11, PHLDA1,
UTF1, DNMT3L, APOBR, KCTD3, GALNT6, TNIP2, TPI1, TSPAN12, EFHD2, NR2F1, RAB15, DENND5B, NT5M, PLK2, SLC22A13, DENND2A, OLAH, CSNK1G2, TCF7, S100A11, MUC7, GABRG2, TRHDE, NDE1, ASTN2,
FZD2, CCDC91, RPL13P5, PPEF1, GAK, MED16, FAM174B, HTN1, GNL3L, USB1, USP22, FN3K, AKAP10, C1orf56, RGS11, ADAMTSL2, POU5F1P3, LAS1L, RNPS1, KHDRBS3, NAA80, KCNK12, GOLGA1, CHRM3, CTNND2,
CRIM1, RBM41, HGS, ADAMTS3, ZNF160, GGT1, CPB1, NANOG, HSD3B1, RAB36, INSRR, GDF3, ZNF721, PSMC5, HAUS2, L1TD1, FAM174C, DACH1, PPY2P, PDE4A, SLC16A2, WDR43, ZNF611, EWSR1, ETV3,
TMCC1, SLC6A3, TRADD, PEX14, ZNF623, SLC38A10, TNN, MRM3, SYNPO, CNNM3, CHRND, CDC42EP4, PLEKHA5, PGF, DPPA4, HTN3, KBTBD11, FBN2, FXN, SLC9A2, LONP1, CTSW, NETO2, FLT1, KL,
SLC22A2, PRKN, ECE1, BBOX1, HSPA12A, VWA1, HOXA7, UPK2, LDB2, CLPX, NLGN1, FLCN, CYP17A1, MICALL1, MMRN2, KRT14, ARSA, NACAD, SPATA6, REXO4, GRIN2B, NR5A1, PRDM1, PRDM14, TGFB1I1,
DSTYK, EVA1B, PTPN9, SPECC1L, MYH15, ATP8B1, TTBK2, WSCD1, TLE5, ZFP36L1, RGS5, URB2, MAN2A2, ARAP3, TEAD4, SBSPON, OR2H2, MTMR9, NPRL3, AFF2, FAM193A, E2F4, OR3A1, IRAK1, IL18BP,
SNRPA1, KIAA1614, MED22, CRLF2, CTDSP1, EBI3, CDH18, ADGRL2, RHBDL1, CDH6, AP3D1, RNF186, SMAD3, TMEM94, NYX, HGF, TLE2, FKBP8, ZBTB38, GAS2L1, IL13RA1, SLC35F2, PI4KB, MOS, RBPMS,
KIFC3, TRIM29, SF3A2, QPCTL, MTCL1, NDUFAF7, ATP5ME, NOP14, RNF128, MYRIP, NME6, KCNA1, ADAM11, GRID2, QTGAL, USP3, CATSPERG, PHAF1, MRPL46, CST2, TNFAIP2, EIF2D, SEC14L3, REL, TAB1,
SNX7, A4GNT, ADAM17, FZD1, LIN28A, MAN1B1, RRAD, PRR5, STXBP2, VEZT, ADM2, ACVRL1, DGCR8, TTI1, MCM5
